Organism: Homo sapiens
Source: Enrichr library L1000 Kinase and GPCR Perturbations
Set type: genes differentially expressed after knockdown, knockout, mutation or overexpression of the named gene
Resource: https://clue.io/

Up-regulated or higher (300):
CDKN2D, CSF2, NFATC3, DYRK1B, TTF1, SLC25A38, GBX1, ZNF446, CD37, GOSR1, ADAP1, PIM2, SUN2, CCDC7, PNN, SCAND2P, SH2B1, GCLC, EBI3, POLG, KIR3DX1, APBA3, HEMK2, RAB35, DDX49,
CRY2, LUC7L3, TSKS, CHRND, UBE2B, XAB2, SULT1A2, MAMLD1, FXR2, FOXJ1, KHK, NAP1L2, C2orf42, EIF4EBP1, MRPL52, TMED1, KDM5A, TCTN1, PILRA, ATXN7L1, FCHO1, BACE2, TRIM52, BAAT, KDM8,
CPQ, ARFGAP3, MRPL28, SETDB1, VPS53, NENF, ZNF574, CBLB, DOK1, SETD3, EP300, ARHGAP33, LCOR, KLRD1, PDX1, KLC2, TMEM74B, RPL6, GNA11, PCDHA3, STK26, FASTK, LAMB2, MATK, ZNF518A,
GPSM3, ZDHHC17, DNAJC1, KLHL35, BAIAP2L2, SFSWAP, P2RY4, GLB1L, STX2, DHDDS, RNASEL, CHMP3, FOXI1, KRI1, GPATCH8, ARHGEF12, EPHA3, ATP5MC2, ARHGAP26, AOC4P, STEAP1B, AP5S1, KLF17P1, CD3G, PKIG,
TMEM120B, MRPS31, RDH16, PCK2, NDUFV1, RANBP17, TAT, PIK3CD, VN1R1, PIN1P1, TBK1, ARL3, ABI2, SGCD, ZNF335, GRK6, MLH3, KLHL3, TADA3, CDK20, CABP2, EMID1, RYR2, PYHIN1, POU3F2,
RPL5, ATAD5, PKDREJ, SPDEF, MPC2, SUSD6, CHRNA6, TRADD, SUMO2, ASB1, LINC02249, ANGEL1, ZBTB7A, BRD7P3, SON, GIN1, FLNB, FKBP1A, NGLY1, TBC1D2B, MED12, KCNC4, CD40LG, LINC00652, TEX13B,
MUC6, SATB2, RPS6, E2F2, RAB26, ZNF221, GPR65, SLC1A5, SLC17A9, RAB6A, CIC, MTHFD2, ACVR2A, CDC123, GPR68, SYT12, PRPF39, TAOK3, C9, GAS7, CCDC134, KCNA2, ADARB2, ZNF37BP, RMND1,
CALCB, GNL3, ASIC1, DTX2, SLC24A2, SLC12A5, GSTM2, STK11, U2AF2, AATF, MRGBP, MAP2K2, PPM1A, ZNF408, EPHB6, CHPF2, HLA-F-AS1, VPS13D, SBSPON, SKIC2, KIF21B, IFT20, TTC38, GKN1, MMP17,
NDOR1, MGAT5, ABHD11, USP32, TMEM231, TRIM31, PMS2P2, SUPT7L, RABIF, BICRAL, ATP1B3, SUMO3, DLGAP4, YTHDC1, TSPY1, AFF3, GCM1, IFT122, SLC22A14, HOMER2, RPS29, SLC8A2, SKI, BEST1, KCNH4,
DNAAF5, TSLIG2, FOXD2, CST3, WSCD2, AK4, EXTL1, TLR5, PCDHB11, RIOK3, PLD2, POGZ, CPSF4, FKSG49, SIK2, ATP2C2, ARAP1, STARD8, NUMB, TGOLN2, LAGE3, ZNF814, NFKBIE, ACTG1, NECAB3,
PRDM13, CAMKK2, RPLP2, ATXN3, RHEB, KIR2DL2, RPL35A, RPL26, ITGAM, GFM1, SLC1A4, PLS1, ATXN8OS, C11orf16, TNFRSF9, SLC6A7, FKBP14, FSCN3, CGGBP1, ARFGAP1, INTS15, RPS12, PCTP, ATP9B, NME5,
FGF20, GPATCH3, MOS, RSU1, IGHMBP2, ACTR3B, SIM2, KRT38, IFT88, MX1, PDSS2, HLCS, POLR2J4, IL33R, SECISBP2L, TRAPPC10, RAB4B, VDAC1, COMMD4, MAP2K5, MAP1S, SF1, NR4A1, ZNF609, RBM25

Down-regulated or lower (300):
BCL9, GTPBP10, RS1, EPO, CTDP1, GNAT2, STOML1, SLC5A6, IMPG2, NPY4R, SRPRA, STAU1, MAT1A, LUZP2, SPATS2, HEXB, PNMA3, MSH4, RBMXL2, PABPC1, PDGFB, HSF2BP, KCNJ3, NOP14-AS1, KPNA1,
LOC100130331, OR1A1, H4C6, PPP1R3A, OR7E14P, IGF2BP3, GLP1R, ZSCAN12, TIMM23, ARHGAP28, RBMY2FP, RXRG, ZXDB, CHCHD2, LMO1, CEBPE, STK38L, RNASEH2B, MTNR1A, USP27X, PTGER1, MBNL2, LMTK2, TRMT61A, DRG2,
HTT, HYAL4, CBLC, AIMP2, GBA3, KCNJ10, CRHR2, DOCK5, BPNT1, DMC1, RTN4, NDUFAF7, MBL1P, SH3TC2, AMT, VSIG10, ZNF492, TEX13A, CCZ1, GML, FOXM1, HOPX, IL4, PPP1CB, RDX,
WDR59, ANGPTL3, RBM12B-AS1, BTN1A1, COBLL1, NSDHL, FETUB, COIL, LOC145678, PPY, MED31, ZSCAN32, H4C13, MAB21L2, CLDN11, RNF185, RPE, TMEM40, GPKOW, RAB3B, OR1G1, TLX2, AHCY, ASMTL-AS1, SLC4A10,
LRRN2, SPTLC3, ITIH1, SLC35B1, PSMA1, TMEM242, TIA1, RAD51AP1, FAM76A, BOK, RPUSD2, TNP2, IFNA7, SLC25A42, ATG5, NDUFA9, STMN3, HRH4, SMARCD1, SDF4, GDF11, TRIM5, ARMCX4, PTPN21, PCDHB1,
DKFZP586I1420, FABP4, RRP15, TESPA1, CLEC1A, ATP2B3, F9, IL1A, OBSL1, INS, SCEL, LINC00474, LOC257152, ACP2, PAQR5, LOC100131825, HERC4, RB1, HMOX2, MIR22HG, MPZL2, GPR135, KCNQ1DN, FMO4, TEX30,
STX7, TNFRSF21, OSBP, FUZ, PFKFB2, TARBP2, ADCY1, COLQ, NIN, USP49, OTOR, GPRIN2, TEX28, ZNF235, TUT4, PBOV1, A4GNT, TP53AIP1, CTRL, MAGEB4, KPNA3, SEC24A, RRH, CORO1C, SSR4,
NOVA1, ENPEP, CCAR2, PNLIP, CERS4, FABP7, KRT35, ZNF613, TMEM230, PFKFB1, COQ6, BCAP31, TAAR3P, UBXN4, PLG, KCNK13, SNAP23, DMD, ZBTB7C, SEMG1, DNAAF1, GPD2, EDN3, NCR2, FAT2,
IFNA10, ATP1B4, TPT1P8, CLTC, ELOA2, CDC14A, S100A1, GPR52, OTOF, MTMR6, CRYBG2, DNAJC4, ZNF124, NDUFB6, CFL1, BRCA2, SLC27A6, ZNF180, TAF6L, ERBB2, TUB, MMP24, EDDM3A, FAAP24, LRIT1,
TOPBP1, TBC1D22B, CD44, PEX13, IGFBP2, CASR, THRA, OTUD7B, THOC5, PRPF40A, TAP2, BTNL2, FLJ11292, OR5I1, CDX4, IFNA4, PPIAL4A, MOGAT2, ADAM3A, C5AR2, PSORS1C1, HTR1D, NAG18, NPEPL1, BCAN,
CDH6, ECE1, DDX25, KLK15, MYNN, RTF2, GP6, BMP8A, PCDHGB6, CTDNEP1, PRAMEF11, PTPN22, ANTXR1, GTF3C2, ATP1B1, DIAPH2-AS1, XRCC3, LOC100129361, RGS7, OPRM1, GNA13, FOXN3, GNPDA1, CTAGE11P, CMA1,
OR10C1, PCYT1A, NEFL, E2F5, DKFZP434C153, ZNF480, TUT1, HOXB2, DHX16, MITF, VPS13A, LOC100287590, FAM204A, PSMB2, GLP2R, ONECUT2, GK2, OPRL1, SIX5, ORC4, SLC25A12, POU2F2, LMAN1L, NUFIP1, POU6F2

Set: PIK3CG knockdown 96h HT29
